gramine
Homo sapiens, DSigDB

Evidence: expression signature from Connectivity Map microarrays

Up in HL60 cells (2):
CYP1B1, APP

Down in MCF7 cells (6):
- ATM (ATM serine/threonine kinase)
- GINS4 (GINS complex subunit 4)
- GUSBP3 (GUSB pseudogene 3)
- GUSBP9 (GUSB pseudogene 9)
- LOC100653061
- ZNF652 (zinc finger protein 652)

Up in MCF7 cells (2):
CYP1A1, CYP1B1

Up in PC3 cells (9):
- ASAP1-IT1 (ASAP1 intronic transcript 1)
- TIPARP (TCDD inducible poly(ADP-ribose) polymerase)
- POLQ (DNA polymerase theta)
- EXT1 (exostosin glycosyltransferase 1)
- CYP1B1 (cytochrome P450 family 1 subfamily B member 1)
- HERC4 (HECT and RLD domain containing E3 ubiquitin protein ligase 4)
- CYP1A1 (cytochrome P450 family 1 subfamily A member 1)
- SF1 (splicing factor 1)
- IL24 (interleukin 24)
